Organism: Homo sapiens
Source: CM4AI KOLF21J CRISPRi Gene Perturbation Atlas, Harmonizome

Up-regulated genes (232):
ZNF831, SLCO1C1, CREB3L3, SIGLEC1, NLRP6, THUMPD2, TAS2R10, CCDC106, MMP12, LRRC61, CYP4A22, TTLL8, TMTC1, PTPN21, MAG, CELF1, PCDH8, ATP2B1, B3GNT6, DNAJC5B, ARL13B, ASS1, TCP11, COX8C, FAM180B,
DAO, GP5, COPE, NEFM, LBX2, TKTL1, MPIG6B, DDN, DQX1, NAALAD2, ZNF704, LY6S, SC5D, POU4F2, NMBR, FAM219A, SMAD9, RAB11FIP3, MS4A4E, PSG11, BTNL3, MTFMT, DSPP, TRIM7, TAOK2,
CD33, LSMEM1, OR52E6, TFEC, PABPC5, NUPR1, TMEM191B, CEP295NL, MAGEA2, NPPA, LEF1, CCDC174, RHCG, MEIOSIN, PREX2, VWA7, NKX6-2, PITX3, TRIM50, TRPV5, POLD3, RXRG, RBM26, AANAT, HAVCR1,
HDHD5, CHORDC1, DMRT1, GATA5, TAS1R1, BCL2A1, TRPC7, KLK11, KISS1, MNMIP1, TAS2R1, PDZRN3, ZNF705D, ECH1, RHOA, MTCL3, ACOT12, PRR13, F2RL3, SIGLEC11, TRIQK, ORM1, CATSPERZ, UBTF, LTK,
ASTL, CYP21A2, CYSTM1, FSCN2, ECEL1, SOBP, FGF21, RNF216, ATOH8, C11orf97, SLC1A4, SLC22A16, ATP2B3, KRTAP12-1, TBC1D3L, ZNF575, GABRR2, ALDH3B2, PLPP4, KCNH5, CTXND2, DENND4A, NDUFAF1, SLC22A13, SRPX2,
CTSF, ID3, CSNK1A1, ZBP1, CD28, USP54, KCTD11, PASD1, ABRA, CLEC18B, BOLA2, CCR6, C1R, HSPA6, SPINK4, RAP2C, ETV3L, CBY2, ARL14EPL, CHI3L1, NTN4, GLT1D1, ANKRD34A, CHIA, MRM2,
SIX6, PLAAT4, SPI1, ZNF774, MIS18BP1, CCIN, FAM240A, C11orf87, KIF21B, TUBA3D, TCEA3, TCFL5, PRB4, S100A9, PECAM1, DNASE1L2, HGSNAT, DENND5A, RGS9BP, PPEF2, SYNGR4, NAP1L3, ALOX5AP, SAA2, ARL4C,
MTRF1L, HLA-DQA1, HRG, LRRC32, GFRA4, CCL19, SLC34A1, MC5R, LMOD2, CELF6, CHSY1, MYL7, SGCA, CD3D, TRIP11, ACTR3, ASB15, SLC6A19, PAX4, DRC7, MYH7, SRPK3, NFAT5, OR13G1, FSAF1,
CD180, H2AC14, ARSF, MYLK, SLC17A8, DDAH2, ITGB2, NYAP2, SKOR1, CNTNAP4, CSAG1, CIB4, RXFP1, TNR, SCNN1B, GNAT3, ZNF705A, ALX4, OR4D10, PRRT1B, MPP4, FAM161B, ADAM18, CD300LF, THYN1,
KRTCAP2, DSG1, NTNG1, HBA2, KRT80, TPTE, GIT1

Silenced gene: KRBA1
